Organism: Homo sapiens
Source: Harmonizome dataset LINCS L1000 CMAP CRISPR Knockout Consensus Signatures
Set type: gene perturbation
Association: gene-gene associations by differential expression of gene A following perturbation of gene B
Measurement: gene expression by L1000 assay

Increased expression (250):
HS2ST1, CPVL, CD52, SSBP2, DLK1, NMU, RPS4Y1, NR2F1, DCK, POLE2, KRT19, CD200, PCP4, MSMO1, HPGD, COG7, TYRP1, FABP7, ATP6V1D, RPA3, CDC20, CXCL12, INSIG1, TRMT2B, CDCA4,
ITGAE, LMNB1, PRIM1, RNASE6, BEX1, DPYD, TSPAN4, CD48, COMMD8, CCNA2, GNAS, GGH, HADHA, NPTX2, HMGB2, ZNF652, TOX, CDC42EP3, TMEM158, SELENOF, FST, FAM162A, ARID4A, PRKCB, TMSB15A,
NREP, FGFR3, SELENOP, NPIPB3, GINS1, PAN2, TMX1, SKIC8, BIRC5, CXADR, MAD2L1, CEP15, ZBED8, DLGAP5, GINS2, PTPRN2, LYZ, TXNDC9, WFDC1, NSL1, PDIA3, ACOX2, SKAP2, TIPRL, PRKACB,
DHFR, HMMR, RGS4, SEC23A, PTTG1, SERPINE2, ABHD10, KDM5D, CHKB, CARHSP1, SSX2IP, FAR2, AK4, ACADM, CDKN3, PRKD3, ATP8A1, PID1, ESD, C7, TMEM14B, TRMT5, ELOVL6, CDK1, GPR65,
RNF125, PBX1, TSPAN6, ARPC5, DCXR, BCL11A, CLEC7A, CD69, MEN1, ANXA6, SSR3, ATP5F1C, CLCA1, SRP9, IGFBP2, CNR1, TMT1A, LSM2, CD2, GEMIN2, LSP1, CDC42, RBM3, CHN2, KLRB1,
GPM6A, CDC7, PDGFC, PRPS2, ALDH3A2, UQCRC2, PLEKHF2, RPL26L1, NPR3, ITGB3BP, PLPBP, PEX2, NUSAP1, PDLIM3, UGP2, ADORA2B, ERLIN2, IGSF6, SRD5A1, CCNE2, SOSTDC1, ASF1A, MRPL19, ENC1, TCEAL1,
COPS4, OIP5, MAGT1, RAD23B, PTPN22, GPR18, GCA, CSRP3, GUSBP3, DCUN1D4, RFC2, APOC1, CLDN3, SALL2, PLN, HMGN2, ZCCHC10, MTARC1, FBXO5, AURKB, SLC35A5, CD300A, MOCS2, MAT2B, HPF1,
EIF2S3, PGK1, DNASE1L3, CRIP2, PPT1, EIF1AY, GTPBP8, VCAM1, BCHE, FOXG1, RMI1, SLC47A1, GLIPR1, CAPZB, MS4A1, LRRC40, AKR7A2, ENPP1, GPN1, MAL, C1orf174, CEBPA, FGL2, ACAA2, DNAJC15,
GSTO1, DHCR7, MAP2K6, ALDH6A1, ATF1, RUBCNL, ATRAID, MRS2, PPP1CB, ARHGAP15, BPHL, TUBA1A, PXMP2, ITM2A, ID4, ASGR2, NEBL, B3GNT1, PSRC1, PSIP1, TCF21, APOBEC3G, STMN1, HOPX, KIF20A,
ZDHHC4, THBS1, LMO3, CRABP1, COMMD10, RIPOR2, CCNB1IP1, GCH1, LAPTM4B, GALNT12, TMEM14A, ADH5, HMGN4, THYN1, CCT4, SAMSN1, PFKL, LARS1, EIF5A, DCT, COLEC11, MCUB, PAH, DET1, PELI2

Decreased expression (250):
HSPA1A, KRT14, CXCL8, XIC, FIS1, PLAAT3, APOD, TNFRSF10B, C3, GPRC5A, COL15A1, KRT17, CXCL5, XPO7, FNDC3B, SIK1, STC2, CFB, YBX3, HMOX1, LAMB3, MET, G0S2, CEBPB, DDX21,
RGCC, PFKFB3, CYP1B1, VWF, SERPINA3, MTUS1, HSPB8, CXCL1, MYOF, CDKN1A, AZGP1, NNMT, HSPA4L, JAK1, MGLL, ADIRF, DOCK9, ACADVL, MVP, CAV1, ATF3, CAV2, PIEZO1, HECA, SOD2,
TCIM, MMP1, IGF2R, EEF1A2, MLLT11, SLC7A11, SGK1, IFI27, SCUBE2, DEFB1, KLK11, SLC39A6, STAT3, EIF6, AFF1, MMP7, DEPP1, MX1, TBC1D9, PMEPA1, CRYAB, DNAJB2, RAPGEF2, APOL1, RUNX1,
ABHD4, EIF5B, RELB, TGM2, BTG2, TGFA, MIR22HG, BCL3, RRP12, PLAAT4, GBP2, OLFML2B, GLA, PGGHG, COL4A1, SLC31A2, PILRB, MMP3, AKR1C2, EFNA1, LCN2, DNAJC2, PTK2, MYO6, FBLN2,
STC1, COL16A1, TRIP6, IGFBP6, RND3, RUNX3, SNRNP70, INPP4B, FABP4, EGR1, TAP1, LAMC2, AREG, FAM50A, COL4A2, AKR1C1, SCPEP1, PPP1R15A, ADAMTS5, ACSL1, GABARAPL1, STAT6, FHL2, HSPG2, BHLHE41,
KLK10, KIF13B, TAOK3, S100A11, STOM, NBPF10, NUDT9, TNFSF10, PRKD2, PLXND1, PDLIM4, CCN2, NEAT1, GOLM1, PRRG1, IL32, AMOTL2, FKBP11, KIAA0930, PALMD, DDX3X, GADD45A, KRT16, TRIM22, RHOD,
RAB13, DNAJA1, CD93, PINK1, IL6, GSTP1, TNFAIP6, VCP, SERPING1, ABCF1, LTBP2, CARD10, ECPAS, TCN1, MAP7D1, EMP1, OSR2, SASH1, PITRM1, TRIO, MXRA5, JMJD6, WNK1, WIPI1, PXDN,
CD40, SLC39A14, UCP2, ENTPD4, PKD1P1, DYNC1H1, TACSTD2, AMDHD2, TRIM29, PRRC2C, AHNAK, INSR, TYMP, BAG1, FADS3, GAREM1, TNK2, MAPKAPK2, SQSTM1, ETS2, CA12, DNAJC6, PRNP, PLOD3, APOLD1,
LAMB2, SPAG9, IGF1R, PLK2, MICALL2, STX4, RSRC2, MYC, EXOC7, HERC1, SPON2, ADAMTS1, RABEP2, NOTCH2NLA, FOSB, USP9X, NPIPA1, MAPK8IP3, RGS5, GEM, MAST4, PLTP, MCM2, IRS1, CD55,
APOL2, HIP1R, PMAIP1, CXCL2, SUSD6, RHBDF1, WDR45, BASP1, MICALL1, CSRP2, ITIH5, NXF1, NCOR2, PGF, DRAM1, BTG1, PHLDA2, CSGALNACT1, FNBP4, IFIT3, PDZK1IP1, PIP, COL1A1, KRT15, TPM2

Set: PRR5L
proline rich 5 like.  (NCBI Entrez Gene Database, 79899)
Link: https://ncbi.nlm.nih.gov/gene/79899
